Organism: Homo sapiens
Source: Harmonizome dataset Tahoe Therapeutics Tahoe 100M Perturbation Atlas
Set type: drug perturbation
Association: gene-drug perturbation associations by differential expression of gene following drug perturbation
Measurement: gene expression by RNA-seq

Increased expression (100):
FTH1, ROBO2, FMNL2, DOCK4, THSD4, HSP90AB1, SAMD4A, FNDC3B, TRIO, PITPNC1, LPP, P4HB, CMIP, EEF2, SVIL, IGFBP3, TPM3, UBASH3B, SPTBN1, ANKRD11, CRIM1, DOCK5, PDE4D, SMOC1, ERBIN,
COPA, ERO1A, MACF1, WAC, SRGAP1, APP, ARIH1, MCL1, EGFR, NEDD4L, ARHGAP26, HIVEP2, FLNB, AKAP13, PARD3, BNIP3L, SHANK2, MYH9, PTK2, DST, DYNC1H1, RICTOR, KTN1, NPM1, MKLN1,
HNRNPC, CNOT1, PUM2, RERE, MYOF, TBC1D8, FAM107B, BIRC6, MLLT10, FLNA, MTHFD1L, PDLIM5, ASAP1, SIPA1L1, PPP1R15A, KYNU, EEF1A1, AKAP12, USP36, SBF2, GBE1, TTC28, ZFAND3, NR3C1, ERRFI1,
PYGL, XRCC5, UBR5, CYTH1, NFAT5, MAML3, ASH1L, GOLGA4, PTPRJ, PPP6R3, GPRC5A, BRD2, EXT1, SMAD3, SOD2, SETD5, ACTN1, ASPH, USP34, DENND4A, MBNL1, MSN, AHNAK, CCNL1, CFLAR

Decreased expression (100):
- MT2A (metallothionein 2A)
- FTL (ferritin light chain)
- TMSB10 (thymosin beta 10)
- GAPDH (glyceraldehyde-3-phosphate dehydrogenase)
- RPLP1 (ribosomal protein lateral stalk subunit P1)
- RPL23 (ribosomal protein L23)
- VIM (vimentin)
- TFPI2 (tissue factor pathway inhibitor 2)
- RPS21 (ribosomal protein S21)
- RPL35A (ribosomal protein L35a)
- RPS19 (ribosomal protein S19)
- TPT1 (tumor protein, translationally-controlled 1)
- TM4SF1 (transmembrane 4 L six family member 1)
- EIF1 (eukaryotic translation initiation factor 1)
- PTMA (prothymosin alpha)
- RPS29 (ribosomal protein S29)
- RPL31 (ribosomal protein L31)
- RPL19 (ribosomal protein L19)
- COXFA4L3 (cytochrome c oxidase associated subunit FA4L3)
- ATP5F1E (ATP synthase F1 subunit epsilon)
- RPL36 (ribosomal protein L36)
- RPS23 (ribosomal protein S23)
- RPL7 (ribosomal protein L7)
- RPS8 (ribosomal protein S8)
- RPL34 (ribosomal protein L34)
- MYL12B (myosin light chain 12B)
- RACK1 (receptor for activated C kinase 1)
- PM20D1 (peptidase M20 domain containing 1)
- RPS16 (ribosomal protein S16)
- RPS27A (ribosomal protein S27a)
- TIMP1 (TIMP metallopeptidase inhibitor 1)
- S100A11 (S100 calcium binding protein A11)
- HMGB1 (high mobility group box 1)
- RPL28 (ribosomal protein L28)
- AREG (amphiregulin)
- RPS24 (ribosomal protein S24)
- RPL8 (ribosomal protein L8)
- RPL32 (ribosomal protein L32)
- SLC38A1 (solute carrier family 38 member 1)
- CAVIN1 (caveolae associated protein 1)
- NNMT (nicotinamide N-methyltransferase)
- RPS27 (ribosomal protein S27)
- GABARAPL2 (GABA type A receptor associated protein like 2)
- RPS20 (ribosomal protein S20)
- RPS5 (ribosomal protein S5)
- S100A10 (S100 calcium binding protein A10)
- NPR2 (natriuretic peptide receptor 2)
- RPLP0 (ribosomal protein lateral stalk subunit P0)
- UQCRB (ubiquinol-cytochrome c reductase binding protein)
- SRP14 (signal recognition particle 14)
- HSP90B1 (heat shock protein 90 beta family member 1)
- RPL30 (ribosomal protein L30)
- RPL5 (ribosomal protein L5)
- RPS15 (ribosomal protein S15)
- HSPA5 (heat shock protein family A (Hsp70) member 5)
- RPL38 (ribosomal protein L38)
- RPL36AL (ribosomal protein L36a like)
- RPS13 (ribosomal protein S13)
- S100A9 (S100 calcium binding protein A9)
- FGG (fibrinogen gamma chain)
- CALM1 (calmodulin 1)
- VDAC1 (voltage dependent anion channel 1)
- PSMA7 (proteasome 20S subunit alpha 7)
- RPL37 (ribosomal protein L37)
- RPL12 (ribosomal protein L12)
- PNRC1 (proline rich nuclear receptor coactivator 1)
- RPLP2 (ribosomal protein lateral stalk subunit P2)
- RPS25 (ribosomal protein S25)
- NDUFB3 (NADH:ubiquinone oxidoreductase subunit B3)
- TRMT112 (tRNA methyltransferase activator subunit 11-2)
- GSTP1 (glutathione S-transferase pi 1)
- COX4I1 (cytochrome c oxidase subunit 4I1)
- UBB (ubiquitin B)
- ACTG1 (actin gamma 1)
- RPL9 (ribosomal protein L9)
- RAD21 (RAD21 cohesin complex component)
- ROMO1 (reactive oxygen species modulator 1)
- TUBB4B (tubulin beta 4B class IVb)
- SERF2 (small EDRK-rich factor 2)
- IFITM3 (interferon induced transmembrane protein 3)
- CYP1B1 (cytochrome P450 family 1 subfamily B member 1)
- TPI1 (triosephosphate isomerase 1)
- MYL12A (myosin light chain 12A)
- UBA52 (ubiquitin A-52 residue ribosomal protein fusion product 1)
- COX6A1 (cytochrome c oxidase subunit 6A1)
- KLF6 (KLF transcription factor 6)
- SRSF7 (serine and arginine rich splicing factor 7)
- RAN (RAN, member RAS oncogene family)
- IER3 (immediate early response 3)
- RPL18 (ribosomal protein L18)
- RPS3 (ribosomal protein S3)
- UBL5 (ubiquitin like 5)
- RPL11 (ribosomal protein L11)
- RPS14 (ribosomal protein S14)
- CHCHD2 (coiled-coil-helix-coiled-coil-helix domain containing 2)
- ZNF292 (zinc finger protein 292)
- LMNA (lamin A/C)
- COX8A (cytochrome c oxidase subunit 8A)
- PRDX1 (peroxiredoxin 1)
- B2M (beta-2-microglobulin)

Set: Niclosamide (olamine)_NCI-H2030
Niclosamide (olamine) perturbation in NCI-H2030 cell line (Tahoe Therapeutics)
